BLTP3B
Homo sapiens, CM4AI KOLF21J CRISPRi Gene Perturbation Atlas, Harmonizome

Up-regulated genes (232):
DEFB131B, RTBDN, EXTL1, PRPF19, SMIM31, IL5, PMS2, F13A1, PTGER1, TMEM156, DNAJC25, RUSC2, IL21R, FOXA2, DNAAF6, FIBIN, SOSTDC1, CD70, MZB1, SOX1, STAP1, FAHD2A, OR6J1, HSPB8, NXPE4,
SEC24B, CLRN2, GJA4, GFI1B, TCERG1L, S100B, ART1, PNLIPRP2, FAM151A, HIRIP3, TRPM8, KCNK15, KIAA0825, CHRNA2, MN1, TLR7, MPO, STX11, TEX11, SERPINB5, CREB3L3, LMNTD2, CEACAM8, ADGRG7, TOGARAM1,
ITGBL1, CD300LG, CDHR5, AMBP, WFDC6, EIF3M, GPD1, PCDH8, OR4M2, TCL1B, STAB1, LY6S, HPF1, SHISAL2A, CD300A, PGM5, PPP1R21, MYADML2, PRSS54, TMEM31, CCDC112, PRH2, KRT86, CSTF2T, ALAS2,
IL5RA, FBXO40, HTATSF1, CNN2, THAP6, TBX10, NHERF4, NSG2, LBHD2, RBM6, EGR3, RAD21L1, ZDHHC4, VTCN1, CARNS1, ULBP1, SLC9A3, GBX1, PPIE, WFDC9, KCNU1, OR8D4, ATR, CEACAM21, FLI1,
OASL, ZBTB24, TSKS, LPAR5, TEX35, IGSF10, INHBE, ANKK1, ZNF33B, SH2D7, BAHCC1, MARK1, DAPP1, S100A1, SVOP, ADSS2, ENTHD1, POM121L2, SLC10A7, NDST1, TMEM235, NOS2, CASQ1, HBS1L, PLA1A,
C6, KLHDC1, PRR20G, DRC12, OR56B1, C2CD4A, C1QL2, PLA2G2C, HUS1B, GNG13, PRG4, P2RX6, PTAFR, SACS, LDLRAD4, DGCR6, UBE2D2, CCDC92, DRD2, GPR22, NDRG1, DTHD1, KLHL35, CD86, PLK3,
RTL5, RP1L1, KCNK16, HSPB6, NMRK2, LRRC61, KCNQ5, FAM237B, ST3GAL2, PADI6, LGALS14, SRRM5, TPPP2, PVRIG, KLHL31, FNDC1, METTL2A, GGN, CLDN15, TSPAN16, CPA4, SULT2A1, CFHR3, H2AC4, SPATA45,
PPP2R5D, CPB1, REN, SMARCB1, ZMYND15, CAMK2D, ZSWIM2, PAX5, ZFP3, TIMD4, HOXD1, GRWD1, EVI2A, CCNB1IP1, TMEM86A, SPINT3, CLEC3A, TNFSF4, C2orf66, TRMT61B, LGR6, MYO1D, GSTA1, C3orf80, STMND1,
GLYATL1B, GOLGA7B, ANKRD40CL, PMM2, SPINK14, TRO, KL, COX11, OAZ3, MEPE, NWD2, OR2A1, DPH1, CELA2B, EDN3, SLC25A14, P2RY13, RUFY4, CX3CR1, ZNF711, PROP1, OR9Q1, TG, SLC22A6, SEC14L3,
RUNX3, NPR3, CHRND, TAF7L, HDC, OR5V1, SLC51B
